Organism: Homo sapiens
Source: Enrichr library LINCS L1000 Chem Pert
Set type: genes differentially expressed after treatment with a drug or compound
Resource: https://clue.io/

Up-regulated or higher (62):
ACOX2, ADAM9, ADD3, AGL, ASNS, C1orf54, CAV1, CD200, CD74, CHN1, COL1A2, COL3A1, COL6A1, DCHS1, EIF5A, GAS6, HLA-DPA1, HLA-DPB1, HLA-DRA, HLA-DRB1, IFI6, IFITM1, IGFBP2, IGFBP5, IGL,
ITM2A, LTBP3, MAN1A1, ME2, MMP11, MMP9, MYLK, MYO1D, NRCAM, NYNRIN, OSBPL9, PAPSS1, PDLIM3, PLAT, PRAME, QPRT, RAMP1, RBP1, RGS5, RUBCNL, SCG5, SDC2, SEL1L3, SELENOP, SELENOW,
SPARC, ST6GAL1, TCF4, TGFB1I1, THBS2, TSPAN13, TSPAN7, UBA7, VWA5A, VWA8, XIST, ZSCAN18

Down-regulated or lower (138):
- ZFP36L2 (ZFP36 like 2 zinc finger CCCH-type)
- RPP38 (ribonuclease P/MRP subunit p38)
- ADORA2B (adenosine A2b receptor)
- SCGB2A2 (secretoglobin family 2A member 2)
- CCL19 (C-C motif chemokine ligand 19)
- BAG3 (BAG cochaperone 3)
- FASTKD5 (FASTK mitochondrial RNA regulator 5)
- NRIP1 (nuclear receptor interacting protein 1)
- SOX9 (SRY-box transcription factor 9)
- SPRY2 (sprouty RTK signaling antagonist 2)
- CXCL14 (C-X-C motif chemokine ligand 14)
- HES1 (hes family bHLH transcription factor 1)
- KLF10 (KLF transcription factor 10)
- GDF15 (growth differentiation factor 15)
- AHR (aryl hydrocarbon receptor)
- LDLR (low density lipoprotein receptor)
- CXCL8 (C-X-C motif chemokine ligand 8)
- RLF (RLF zinc finger)
- FOSL1 (FOS like 1, AP-1 transcription factor subunit)
- OGFRL1 (opioid growth factor receptor like 1)
- GADD45A (growth arrest and DNA damage inducible alpha)
- DBF4 (DBF4-CDC7 kinase regulatory subunit)
- TIPARP (TCDD inducible poly(ADP-ribose) polymerase)
- TBP (TATA-box binding protein)
- DUSP5 (dual specificity phosphatase 5)
- PLK2 (polo like kinase 2)
- TACSTD2 (tumor associated calcium signal transducer 2)
- KLF6 (KLF transcription factor 6)
- TNFAIP3 (TNF alpha induced protein 3)
- S100A9 (S100 calcium binding protein A9)
- BAMBI (BMP and activin membrane bound inhibitor)
- SAP30 (Sin3A associated protein 30)
- DUSP1 (dual specificity phosphatase 1)
- CD55 (CD55 molecule (Cromer blood group))
- IER3 (immediate early response 3)
- FBXL14 (F-box and leucine rich repeat protein 14)
- PLEKHF2 (pleckstrin homology and FYVE domain containing 2)
- TENT5A (terminal nucleotidyltransferase 5A)
- FABP7 (fatty acid binding protein 7)
- MYC (MYC proto-oncogene, bHLH transcription factor)
- SFN (stratifin)
- SIK1 (salt inducible kinase 1)
- ADM (adrenomedullin)
- BCL10 (BCL10 immune signaling adaptor)
- AQP3 (aquaporin 3 (Gill blood group))
- ATP1B1 (ATPase Na+/K+ transporting subunit beta 1)
- MAFF (MAF bZIP transcription factor F)
- PHLDA2 (pleckstrin homology like domain family A member 2)
- GSPT2 (G1 to S phase transition 2)
- CEBPB (CCAAT enhancer binding protein beta)
- SCAF8 (SR-related CTD associated factor 8)
- KLF4 (KLF transcription factor 4)
- ARL4A (ARF like GTPase 4A)
- EPHA2 (EPH receptor A2)
- TGFBR3 (transforming growth factor beta receptor 3)
- DKK1 (dickkopf Wnt signaling pathway inhibitor 1)
- PHLDA1 (pleckstrin homology like domain family A member 1)
- AURKA (aurora kinase A)
- CBLL1 (Cbl proto-oncogene like 1)
- FOXJ3 (forkhead box J3)
- BTG1 (BTG anti-proliferation factor 1)
- PTX3 (pentraxin 3)
- TLK2 (tousled like kinase 2)
- TOB1 (transducer of ERBB2, 1)
- HBEGF (heparin binding EGF like growth factor)
- FZD7 (frizzled class receptor 7)
- MAFB (MAF bZIP transcription factor B)
- SERTAD2 (SERTA domain containing 2)
- SGK1 (serum/glucocorticoid regulated kinase 1)
- CHIC2 (cysteine rich hydrophobic domain 2)
- NFKBIA (NFKB inhibitor alpha)
- FABP5 (fatty acid binding protein 5)
- SLC6A14 (solute carrier family 6 member 14)
- S100A8 (S100 calcium binding protein A8)
- CBR3 (carbonyl reductase 3)
- ADO (2-aminoethanethiol dioxygenase)
- PPP1R15A (protein phosphatase 1 regulatory subunit 15A)
- TSC22D2 (TSC22 domain family member 2)
- IGFBP6 (insulin like growth factor binding protein 6)
- BHLHE40 (basic helix-loop-helix family member e40)
- NOTCH2 (notch receptor 2)
- PTGER4 (prostaglandin E receptor 4)
- AZGP1 (alpha-2-glycoprotein 1, zinc-binding)
- NKX3-1 (NK3 homeobox 1)
- AUTS2 (activator of transcription and developmental regulator AUTS2)
- ARL4C (ARF like GTPase 4C)
- CCNF (cyclin F)
- THBS1 (thrombospondin 1)
- KRT6B (keratin 6B)
- CXCR4 (C-X-C motif chemokine receptor 4)
- ADRB2 (adrenoceptor beta 2)
- MCL1 (MCL1 apoptosis regulator, BCL2 family member)
- MTF2 (metal response element binding transcription factor 2)
- XBP1 (X-box binding protein 1)
- SPP1 (secreted phosphoprotein 1)
- MED1 (mediator complex subunit 1)
- ETS2 (ETS proto-oncogene 2, transcription factor)
- EGR2 (early growth response 2)
- DDIT4 (DNA damage inducible transcript 4)
- NET1 (neuroepithelial cell transforming 1)
- CLP1 (cleavage factor polyribonucleotide kinase subunit 1)
- SUV39H1 (SUV39H1 histone lysine methyltransferase)
- SERPINB5 (serpin family B member 5)
- IRS2 (insulin receptor substrate 2)
- GEM (GTP binding protein overexpressed in skeletal muscle)
- GADD45B (growth arrest and DNA damage inducible beta)
- NFIL3 (nuclear factor, interleukin 3 regulated)
- DUSP6 (dual specificity phosphatase 6)
- YRDC (yrdC N6-threonylcarbamoyltransferase domain containing)
- CITED2 (Cbp/p300 interacting transactivator with ED-rich tail 2)
- KRT14 (keratin 14)
- ZFAND5 (zinc finger AN1-type containing 5)
- DNAJB1 (DnaJ heat shock protein family (Hsp40) member B1)
- CDC25A (cell division cycle 25A)
- TGIF1 (TGFB induced factor homeobox 1)
- SNAI2 (snail family transcriptional repressor 2)
- FAS (Fas cell surface death receptor)
- SLC19A2 (solute carrier family 19 member 2)
- CDKN1B (cyclin dependent kinase inhibitor 1B)
- SLC20A1 (solute carrier family 20 member 1)
- BMP4 (bone morphogenetic protein 4)
- WEE1 (WEE1 G2 checkpoint kinase)
- CYP1B1 (cytochrome P450 family 1 subfamily B member 1)
- CST1 (cystatin SN)
- RBM15 (RNA binding motif protein 15)
- ISG20L2 (interferon stimulated exonuclease gene 20 like 2)
- BIRC3 (baculoviral IAP repeat containing 3)
- SMAD3 (SMAD family member 3)
- NUP62 (nucleoporin 62)
- IER5 (immediate early response 5)
- ID1 (inhibitor of DNA binding 1)
- CDKN2AIP (CDKN2A interacting protein)
- DUSP4 (dual specificity phosphatase 4)
- TM4SF1 (transmembrane 4 L six family member 1)
- NR4A2 (nuclear receptor subfamily 4 group A member 2)
- IER2 (immediate early response 2)
- CD24 (CD24 molecule)
- YTHDF1 (YTH N6-methyladenosine RNA binding protein F1)

Set: LJP006 MDAMB231 3H-CGP-60474-1.11
